Organism: Homo sapiens
Source: Harmonizome dataset LINCS L1000 CMAP Chemical Perturbation Consensus Signatures
Set type: small molecule perturbation
Association: gene-small molecule associations by differential expression of gene following small molecule perturbation
Measurement: gene expression by L1000 assay

Increased expression (99):
- RPS4Y1 (ribosomal protein S4 Y-linked 1)
- ATXN2L (ataxin 2 like)
- GRAP (GRB2 related adaptor protein)
- MAP4K4 (mitogen-activated protein kinase kinase kinase kinase 4)
- SLC18A3 (solute carrier family 18 member A3)
- H2BC15 (H2B clustered histone 15)
- DNM1L (dynamin 1L)
- SSTR5 (somatostatin receptor 5)
- MBL1P (mannose binding lectin 1, pseudogene)
- POU3F4 (POU class 3 homeobox 4)
- DGKE (diacylglycerol kinase epsilon)
- NLRP2 (NLR family pyrin domain containing 2)
- MXD1 (MAX dimerization protein 1)
- GBX2 (gastrulation brain homeobox 2)
- NMUR1 (neuromedin U receptor 1)
- STAT5B (signal transducer and activator of transcription 5B)
- FGF8 (fibroblast growth factor 8)
- NDFIP1 (Nedd4 family interacting protein 1)
- TNIP1 (TNFAIP3 interacting protein 1)
- ENTPD2 (ectonucleoside triphosphate diphosphohydrolase 2)
- RCAN3 (regulator of calcineurin 3)
- CTAG2 (cancer/testis antigen 2)
- S100A5 (S100 calcium binding protein A5)
- CNGB1 (cyclic nucleotide gated channel subunit beta 1)
- ZNF460 (zinc finger protein 460)
- IL23A (interleukin 23 subunit alpha)
- VSX1 (visual system homeobox 1)
- ADRB1 (adrenoceptor beta 1)
- GLO1 (glyoxalase I)
- FKBP9 (FKBP prolyl isomerase 9)
- NOP14-AS1 (NOP14 antisense RNA 1)
- SLC9A2 (solute carrier family 9 member A2)
- TCP10L (t-complex 10 like)
- MYL6 (myosin light chain 6)
- GLP1R (glucagon like peptide 1 receptor)
- ZNF549 (zinc finger protein 549)
- RIMS1 (regulating synaptic membrane exocytosis 1)
- INSRR (insulin receptor related receptor)
- CLDN5 (claudin 5)
- ANKRD53 (ankyrin repeat domain 53)
- SGK2 (serum/glucocorticoid regulated kinase 2)
- AGT (angiotensinogen)
- GARRE1 (granule associated Rac and RHOG effector 1)
- TMEM8B (transmembrane protein 8B)
- RAB13 (RAB13, member RAS oncogene family)
- CRACDL (CRACD like)
- EXOSC1 (exosome component 1)
- CYSLTR2 (cysteinyl leukotriene receptor 2)
- CACNG5 (calcium voltage-gated channel auxiliary subunit gamma 5)
- PLEKHA8P1 (pleckstrin homology domain containing A8 pseudogene 1)
- SOX15 (SRY-box transcription factor 15)
- SRI (sorcin)
- EPO (erythropoietin)
- EDEM2 (ER degradation enhancing alpha-mannosidase like protein 2)
- POM121 (POM121 transmembrane nucleoporin)
- SEC24B (SEC24 homolog B, COPII component)
- RTEL1 (regulator of telomere elongation helicase 1)
- TRIM15 (tripartite motif containing 15)
- FRS2 (fibroblast growth factor receptor substrate 2)
- HPRT1 (hypoxanthine phosphoribosyltransferase 1)
- SSB (small RNA binding exonuclease protection factor La)
- TIMM17A (translocase of inner mitochondrial membrane 17A)
- TAS2R10 (taste 2 receptor member 10)
- TONSL (tonsoku like, DNA repair protein)
- P2RX3 (purinergic receptor P2X 3)
- ADAM12 (ADAM metallopeptidase domain 12)
- CRYBB2 (crystallin beta B2)
- AANAT (aralkylamine N-acetyltransferase)
- H2AC18 (H2A clustered histone 18)
- NKX6-1 (NK6 homeobox 1)
- STRAP (serine/threonine kinase receptor associated protein)
- GREM2 (gremlin 2, DAN family BMP antagonist)
- GNGT1 (G protein subunit gamma transducin 1)
- RHOB (ras homolog family member B)
- ALPG (alkaline phosphatase, germ cell)
- CAPN11 (calpain 11)
- GRIK1 (glutamate ionotropic receptor kainate type subunit 1)
- FCN2 (ficolin 2)
- PRDM9 (PR/SET domain 9)
- ZNF711 (ZFX family zinc finger ZNF711)
- CRYGC (crystallin gamma C)
- TMED2 (transmembrane p24 trafficking protein 2)
- ENOPH1 (enolase-phosphatase 1)
- SOX14 (SRY-box transcription factor 14)
- BCAS1 (brain enriched myelin associated protein 1)
- STMN3 (stathmin 3)
- TBC1D22B (TBC1 domain family member 22B)
- TREH (trehalase)
- PLCB3 (phospholipase C beta 3)
- NAT2 (N-acetyltransferase 2)
- TWF1 (twinfilin actin binding protein 1)
- SEPTIN11 (septin 11)
- FNBP1L (formin binding protein 1 like)
- MYH15 (myosin heavy chain 15)
- IFNAR1 (interferon alpha and beta receptor subunit 1)
- SENP7 (SUMO specific peptidase 7)
- MAP3K1 (mitogen-activated protein kinase kinase kinase 1)
- FSTL4 (follistatin like 4)
- TXLNG (taxilin gamma)

Decreased expression (92):
PLA2G7 TERF2 TIMM9 NMT1 THAP11 OXA1L MAT2A CAPN3 FHL3 IGBP1 C5AR1 ENOSF1 MCOLN1 TRIM32 HS3ST2 FGF13 PTGER2 PSMD10 EIF3H ATXN8OS CTSV GULP1 VDAC1 IL10 MS4A5
DLGAP2 GMPR2 ATP5MC2 LILRB5 DCAF7 RNF208 VPREB3 PCDH11X FLVCR2 TLR4 BCAS3 DOP1B TCL1A PSMB5 FPR3 TPTE DUSP3 ALG12 SSX7 IFT46 SLC43A1 EIF3E PTPN18 FXR1 COL4A5
ATP2A1 TSPAN14 FHIT CD209 PSMB7 FAM53B SIGLEC1 IMPDH2 UBXN1 RARRES1 MT2A CMKLR1 SFRP1 CCL18 MMP8 LYN RSL1D1 POLE3 MRPS2 EIF3D UAP1L1 MSRB2 MPI FKBP15 CLTC
BNC2 RBM23 ARHGAP33 PQBP1 RASAL1 IQGAP2 PDZRN3 IKZF1 COQ4 RPAP1 EIF4B BICD2 APEX1 MRPS16 TMPRSS15 PRMT5 NFX1

Set: BRD-K38997615
